# BRD-K36451640

Organism: Homo sapiens
Source: Harmonizome dataset LINCS L1000 CMAP Chemical Perturbation Consensus Signatures
Set type: small molecule perturbation
Association: gene-small molecule associations by differential expression of gene following small molecule perturbation
Measurement: gene expression by L1000 assay

Increased expression (101):
GLB1, MSMO1, SREBF1, LDLR, MVK, HSD17B7, INSIG1, LSS, NSDHL, SCD, DHCR7, FDPS, CYP51A1, RAPSN, FDFT1, RAC2, PNPLA3, ACAN, MAST1, CDK5R2, SPAM1, PIK3C2A, LPIN1, MVD, NUCB2,
ELOVL6, GAS6, HACD3, DSCAM, EPHB2, ACTL6B, SC5D, FADS1, CCNP, RSPH6A, MMP13, RUNDC3A, SREBF2, MAP7, ICA1, NOX1, DNAJC22, AMELY, TGM5, LRRC15, DHCR24, ACKR2, GCGR, COMP, RAB3A,
HMGCS1, KCNC3, ASPHD1, C22orf31, VIL1, BEND5, KIF3C, CRYBB2, CHRNA3, CST8, ACAT2, KCNK3, INPP5B, PDIA6, RGR, IRX5, LDAH, RNF43, POM121, SQLE, PRRG3, AP1M2, VIPR2, PNMA3, INSRR,
BEGAIN, IDI1, DDC, LAPTM4A, CYP11A1, CISH, CYP17A1, EXTL1, KCNQ1DN, ABHD4, DACH1, PSME1, PRDM14, GDF2, GRP, ERG28, CNNM1, GNG4, PGAP1, DTX3, CCL24, FICD, HLA-DOA, MROH7, FAM30A,
SEC31A

Decreased expression (86):
- TNFRSF21 (TNF receptor superfamily member 21)
- CASQ1 (calsequestrin 1)
- NEB (nebulin)
- MYH2 (myosin heavy chain 2)
- KLHL41 (kelch like family member 41)
- TRDN (triadin)
- CA3 (carbonic anhydrase 3)
- MYOT (myotilin)
- MYOZ2 (myozenin 2)
- MYL2 (myosin light chain 2)
- RYR1 (ryanodine receptor 1)
- PPP1R3A (protein phosphatase 1 regulatory subunit 3A)
- TPM3 (tropomyosin 3)
- MYH1 (myosin heavy chain 1)
- MAN2B1 (mannosidase alpha class 2B member 1)
- ATP2A1 (ATPase sarcoplasmic/endoplasmic reticulum Ca2+ transporting 1)
- TNNC2 (troponin C2, fast skeletal type)
- CSRP3 (cysteine and glycine rich protein 3)
- POLR2I (RNA polymerase II subunit I)
- MYL3 (myosin light chain 3)
- UQCR10 (ubiquinol-cytochrome c reductase, complex III subunit X)
- OSBPL11 (oxysterol binding protein like 11)
- MYOZ3 (myozenin 3)
- MYOZ1 (myozenin 1)
- NACA (nascent polypeptide associated complex subunit alpha)
- UBA52 (ubiquitin A-52 residue ribosomal protein fusion product 1)
- SLIRP (SRA stem-loop interacting RNA binding protein)
- BACE2 (beta-secretase 2)
- MYH7 (myosin heavy chain 7)
- ACTN2 (actinin alpha 2)
- MYL11 (myosin light chain 11)
- COX6B1 (cytochrome c oxidase subunit 6B1)
- CAND2 (cullin associated and neddylation dissociated 2 (putative))
- TTN (titin)
- CUTC (cutC copper transporter)
- CDK5RAP1 (CDK5RAP1 mitochondrial tRNA methylthiotransferase)
- CAMSAP1 (calmodulin regulated spectrin associated protein 1)
- TRPC6 (transient receptor potential cation channel subfamily C member 6)
- RAVER2 (ribonucleoprotein, PTB binding 2)
- TNNC1 (troponin C1, slow skeletal and cardiac type)
- PPP2R3B (protein phosphatase 2 regulatory subunit B''beta)
- TNNI1 (troponin I1, slow skeletal type)
- RPL36AL (ribosomal protein L36a like)
- RPL38 (ribosomal protein L38)
- COX6A2 (cytochrome c oxidase subunit 6A2)
- ATP1B4 (ATPase Na+/K+ transporting family member beta 4)
- CKM (creatine kinase, M-type)
- PLA2G7 (phospholipase A2 group VII)
- ZNF106 (zinc finger protein 106)
- BRD3OS (BRD3 opposite strand)
- RPL19 (ribosomal protein L19)
- TCAP (titin-cap)
- SYCP2 (synaptonemal complex protein 2)
- TMEM147 (transmembrane protein 147)
- RPL22 (ribosomal protein L22)
- LRRC2 (leucine rich repeat containing 2)
- MYBPC1 (myosin binding protein C1)
- DNAJC9 (DnaJ heat shock protein family (Hsp40) member C9)
- AMOT (angiomotin)
- ATP5MF (ATP synthase membrane subunit f)
- DNAI7 (dynein axonemal intermediate chain 7)
- MS4A4A (membrane spanning 4-domains A4A)
- PLA1A (phospholipase A1 member A)
- DYRK2 (dual specificity tyrosine phosphorylation regulated kinase 2)
- PYGM (glycogen phosphorylase, muscle associated)
- OXSR1 (oxidative stress responsive kinase 1)
- SMPX (small muscle protein X-linked)
- ATG7 (autophagy related 7)
- AMPD1 (adenosine monophosphate deaminase 1)
- ALDH1A1 (aldehyde dehydrogenase 1 family member A1)
- RARRES1 (retinoic acid receptor responder 1)
- TACSTD2 (tumor associated calcium signal transducer 2)
- ZWINT (ZW10 interacting kinetochore protein)
- SYNPO2L (synaptopodin 2 like)
- SLN (sarcolipin)
- MNAT1 (MNAT1 component of CDK activating kinase)
- CD14 (CD14 molecule)
- DMXL2 (Dmx like 2)
- DCSTAMP (dendrocyte expressed seven transmembrane protein)
- TENM1 (teneurin transmembrane protein 1)
- CNTN5 (contactin 5)
- ALOX5 (arachidonate 5-lipoxygenase)
- TAAR2 (trace amine associated receptor 2)
- MTMR8 (myotubularin related protein 8)
- PDLIM5 (PDZ and LIM domain 5)
- NPL (N-acetylneuraminate pyruvate lyase)
